Gene set: SCNN1D
Species: Homo sapiens
Database: Harmonizome dataset CM4AI KOLF21J CRISPRi Gene Perturbation Atlas
Description: sodium channel, non voltage gated 1 delta subunit.  (NCBI Entrez Gene Database, 6339)
Set type: gene perturbation
Association: gene-gene perturbation associations by differential expression of gene A following perturbation of gene B
Measurement: gene expression by RNA-seq

Increased expression (241):
ANXA8, DMTN, ZNF285, BNIP5, OSGIN1, TMEM278, WFDC6, PRAP1, TRAF3IP3, VTCN1, PNPLA1, CHRNA6, APBB1IP, RASD1, TMIGD1, STMN4, C4orf17, MUC6, GOLGA6L4, EVI2A, ZNF804B, ACADL, OSBPL8, MUC5B, OR2AG1,
C8orf48, MRPL53, TSHB, ARID3C, BTC, SPINK4, RPEL1, CD160, SACK1A, ZNF492, DNAJC5B, PARP3, IGFL3, OR2J3, PAX7, CD68, CX3CR1, B3GNT8, IL2RB, MRC1, SP6, SP5, LVRN, ALDH8A1, RGPD3,
PTGER4, BSX, ARHGAP30, PLCH2, CC2D2B, SCNN1G, WNK1, TAS2R1, DIRAS3, MYOM2, TPSD1, PRSS22, SLC6A18, COXFA4L2, JAML, CBLIF, ENTREP1, ANGPTL8, CES4A, ZAR1, ST6GALNAC2, PLCZ1, NBPF14, MYEOV, H2BC3,
DUSP29, TMEM273, CIROZ, LOC114841035, OR56B2, LY6S, DNAAF19, CIMIP7, SRARP, RHEX, H3C3, EZHIP, MYPN, FAM228A, PCDHB12, OAS1, PCDHA7, ISM2, ARHGDIB, P2RY2, PDILT, HNF4A, NDRG1, CFHR3, TNFRSF17,
CHRD, CATSPER3, MS4A5, ASZ1, LRRC71, IL1RN, PTH, MS4A13, GSC, SLC12A5, MYOF, MYH13, CAMK4, GPR12, WFDC8, CHAC2, PRSS55, CALHM1, TAC3, C11orf16, C2CD4D, OR13A1, CARD9, NUTM2F, ADGRF5,
PIK3C2G, PCDHGA7, PXT1, OR56B4, KCNC2, PMP2, HCRT, UBQLN3, GRK1, CLRN1, CXCR2, APLNR, CSNK1G3, AKR1B15, QNG1, CPSF4L, CCDC154, KLF1, EMX1, GOLGA6B, APOF, WFDC10A, GALNT15, CD200R1, DLX3,
VWC2L, INCA1, EFCC1, DEFB136, ERVV-2, KCNA2, ICAM2, MEIS1, CCNA1, GOLGA8K, ISL2, MEIG1, SPDEF, SDS, ARL13A, MUCL1, OR1C1, BIN2, IL1B, CIB3, EIF3CL, UBR5, TEX38, SEC14L3, IFNK,
TEKT2, IL37, RGCC, KLK6, CHRNA1, KCNH1, TWIST2, ZFR2, CYCS, BCL6B, SERPINI2, GABRG1, RBPJL, CLDN10, TPM4, LMBR1L, PACRGL, CEBPG, C1orf216, CCT5, SERINC5, MLLT11, ACTR10, C19orf25, EFCAB9,
OR4D1, GPHA2, PARP2, WDR27, WHR1, SUMF1, TGS1, NIPAL1, NSF, ACOX3, R3HCC1, TBC1D9B, RUFY3, PNKD, HDAC10, VPS26C, SAC3D1, ZFP36, NUDT22, AIG1, EPS15, CTSA, SORCS3, CALM2, IQSEC2,
TLK1, CORO2B, ZNF135, MOCS3, SLC5A10, NFKBIB, SLC39A13, SPIN1, FABP5, RUNX1T1, MMP23B, ZC3H10, ZNF594, DDOST, TCIRG1, IRX2

Decreased expression (107):
SNTA1 NOXRED1 MAGEL2 TXLNB TMSB4X NOP56 KCNJ4 ADTRP NOD2 ATG9A C1orf116 KLRK1 COL8A2 ASB16 FAM110D RSPH1 BMP2 PRDM12 KYNU CRIP1 GUCY2D TP53INP2 C11orf86 SERPINA11 OR10AG1
KCND1 ZNF443 BAZ1A SAPCD1 PIP4P2 ERFE INSYN1 MPPED1 MTMR10 SCG2 ABCC2 ZNF583 KLHL35 MEP1B MPRIP SPMIP6 MTMR11 IRF2-DT DUS1L APOA1 GAMT ZNF750 TEX14 IL11 EFHC2
SMKR1 FAM8A1 PCDHGA4 OAZ3 SKAP1 SERPIND1 SLC6A12 PSMB4 SPIN4 RAB7B ZNF534 PHLDB2 SCRG1 GTF2H2 SLC27A4 USP2 MINDY4 RNF207 BRPF1 RERE SHISAL2A LOXHD1 PGRMC2 HIP1R PKMYT1
CLPX ARHGAP4 PYGL CHMP2B TCHP SLC6A9 DOK4 ABCB5 NOMO1 SLC52A2 GCH1 NUDT16 CATSPER2 FAM13C SLC16A8 PSMG4 CBX1 E2F7 MRTFA ZNF836 ZFP37 AKR1A1 DRAXIN M1AP PHYHD1
PTPRT MRPL49 TNRC18 ZDHHC22 ACVR1 CALHM6 C1orf94
